# CPC013 A549 24H-BRD-K45818044-10.0

Organism: Homo sapiens
Source: Enrichr library LINCS L1000 Chem Pert
Set type: genes differentially expressed after treatment with a drug or compound
Resource: https://clue.io/

Up-regulated or higher (118):
- NOTCH1 (notch receptor 1)
- ERAP1 (endoplasmic reticulum aminopeptidase 1)
- PRKAG2 (protein kinase AMP-activated non-catalytic subunit gamma 2)
- ASCL1 (achaete-scute family bHLH transcription factor 1)
- DNMT3L (DNA methyltransferase 3 like)
- CCL25 (C-C motif chemokine ligand 25)
- EPHA3 (EPH receptor A3)
- IFNA2 (interferon alpha 2)
- IDH2 (isocitrate dehydrogenase (NADP(+)) 2)
- CHRDL1 (chordin like 1)
- ATP6V1C1 (ATPase H+ transporting V1 subunit C1)
- ETS2 (ETS proto-oncogene 2, transcription factor)
- CPD (carboxypeptidase D)
- GTSE1 (G2 and S-phase expressed 1)
- CNOT6 (CCR4-NOT transcription complex subunit 6)
- MSH6 (mutS homolog 6)
- AURKA (aurora kinase A)
- GUCY1B2 (guanylate cyclase 1 soluble subunit beta 2 (pseudogene))
- AP1M2 (adaptor related protein complex 1 subunit mu 2)
- ANP32A (acidic nuclear phosphoprotein 32 family member A)
- ASB4 (ankyrin repeat and SOCS box containing 4)
- CYP2R1 (cytochrome P450 family 2 subfamily R member 1)
- FRS2 (fibroblast growth factor receptor substrate 2)
- HEMK1 (HemK methyltransferase 1, mitochondrial release factors N(5)-glutamine)
- APOBR (apolipoprotein B receptor)
- TRIM13 (tripartite motif containing 13)
- MAGOHB (mago homolog B, exon junction complex subunit)
- CCKAR (cholecystokinin A receptor)
- PKLR (pyruvate kinase L/R)
- DSG1 (desmoglein 1)
- CCHCR1 (coiled-coil alpha-helical rod protein 1)
- ELP4 (elongator acetyltransferase complex subunit 4)
- ATP6V0E1 (ATPase H+ transporting V0 subunit e1)
- ADGRE5 (adhesion G protein-coupled receptor E5)
- AGL (amylo-alpha-1,6-glucosidase and 4-alpha-glucanotransferase)
- BMP7 (bone morphogenetic protein 7)
- SNCA (synuclein alpha)
- PPARG (peroxisome proliferator activated receptor gamma)
- HLTF (helicase like transcription factor)
- FFAR2 (free fatty acid receptor 2)
- ABCA6 (ATP binding cassette subfamily A member 6)
- CRIPT (CXXC repeat containing interactor of PDZ3 domain)
- DPM2 (dolichyl-phosphate mannosyltransferase subunit 2, regulatory)
- ABI3BP (ABI family member 3 binding protein)
- C6orf47 (chromosome 6 open reading frame 47)
- CHRNA3 (cholinergic receptor nicotinic alpha 3 subunit)
- CRAT (carnitine O-acetyltransferase)
- CDC14B (cell division cycle 14B)
- HSD17B11 (hydroxysteroid 17-beta dehydrogenase 11)
- DDX31 (DEAD-box helicase 31)
- FOXG1 (forkhead box G1)
- CDH3 (cadherin 3)
- PHKB (phosphorylase kinase regulatory subunit beta)
- ALG8 (ALG8 alpha-1,3-glucosyltransferase)
- ZXDB (zinc finger X-linked duplicated B)
- DICER1 (dicer 1, ribonuclease III)
- POLE2 (DNA polymerase epsilon 2, accessory subunit)
- FBXO11 (F-box protein 11)
- SPAG4 (sperm associated antigen 4)
- EIF1AX (eukaryotic translation initiation factor 1A X-linked)
- C5 (complement C5)
- PPP2R5D (protein phosphatase 2 regulatory subunit B'delta)
- GUCY1B1 (guanylate cyclase 1 soluble subunit beta 1)
- CDHR1 (cadherin related family member 1)
- ENPP1 (ectonucleotide pyrophosphatase/phosphodiesterase 1)
- FBXO24 (F-box protein 24)
- ABHD2 (abhydrolase domain containing 2, acylglycerol lipase)
- AKR1C2 (aldo-keto reductase family 1 member C2)
- CLASP2 (cytoplasmic linker associated protein 2)
- MAIP1 (matrix AAA peptidase interacting protein 1)
- PMAIP1 (phorbol-12-myristate-13-acetate-induced protein 1)
- DRD2 (dopamine receptor D2)
- ZWILCH (zwilch kinetochore protein)
- COLGALT2 (collagen beta(1-O)galactosyltransferase 2)
- APEH (acylaminoacyl-peptide hydrolase)
- BAX (BCL2 associated X, apoptosis regulator)
- ALG12 (ALG12 alpha-1,6-mannosyltransferase)
- CEP76 (centrosomal protein 76)
- STK10 (serine/threonine kinase 10)
- EAF2 (ELL associated factor 2)
- DHRS12 (dehydrogenase/reductase 12)
- CRBN (cereblon)
- HSPA1A (heat shock protein family A (Hsp70) member 1A)
- CREB1 (cAMP responsive element binding protein 1)
- ADH5 (alcohol dehydrogenase 5 (class III), chi polypeptide)
- COCH (cochlin)
- AMDHD2 (amidohydrolase domain containing 2)
- RAB15 (RAB15, member RAS oncogene family)
- CDK4 (cyclin dependent kinase 4)
- NAXD (NAD(P)HX dehydratase)
- DLEC1 (DLEC1 cilia and flagella associated protein)
- EPHB2 (EPH receptor B2)
- AKR1A1 (aldo-keto reductase family 1 member A1)
- CGREF1 (cell growth regulator with EF-hand domain 1)
- FBXL12 (F-box and leucine rich repeat protein 12)
- H4C1 (H4 clustered histone 1)
- CTRB2 (chymotrypsinogen B2)
- FOXRED2 (FAD dependent oxidoreductase domain containing 2)
- ABI2 (abl interactor 2)
- EPN2 (epsin 2)
- KAZN (kazrin, periplakin interacting protein)
- ASRGL1 (asparaginase and isoaspartyl peptidase 1)
- APMAP (adipocyte plasma membrane associated protein)
- CLN5 (CLN5 lysosomal BMP synthase)
- CD84 (CD84 molecule)
- DCAF6 (DDB1 and CUL4 associated factor 6)
- HERC5 (HECT and RLD domain containing E3 ubiquitin protein ligase 5)
- PROS1 (protein S)
- AHR (aryl hydrocarbon receptor)
- VIPAS39 (VPS33B interacting protein, apical-basolateral polarity regulator, spe-39 homolog)
- ZWINT (ZW10 interacting kinetochore protein)
- BET1 (Bet1 golgi vesicular membrane trafficking protein)
- DLD (dihydrolipoamide dehydrogenase)
- AK2 (adenylate kinase 2)
- RTN3 (reticulon 3)
- IDUA (alpha-L-iduronidase)
- DSE (dermatan sulfate epimerase)
- CBLL1 (Cbl proto-oncogene like 1)

Down-regulated or lower (33):
- ADGRE3 (adhesion G protein-coupled receptor E3)
- LRP10 (LDL receptor related protein 10)
- IDE (insulin degrading enzyme)
- OXCT1 (3-oxoacid CoA-transferase 1)
- CCR2 (C-C motif chemokine receptor 2)
- ASB8 (ankyrin repeat and SOCS box containing 8)
- XBP1 (X-box binding protein 1)
- HSPA13 (heat shock protein family A (Hsp70) member 13)
- OR7C1 (olfactory receptor family 7 subfamily C member 1)
- CHD7 (chromodomain helicase DNA binding protein 7)
- GTF2A1 (general transcription factor IIA subunit 1)
- BRD4 (bromodomain containing 4)
- ASAH1 (N-acylsphingosine amidohydrolase 1)
- ZNF862 (zinc finger protein 862)
- OR10J1 (olfactory receptor family 10 subfamily J member 1)
- BCLAF1 (BCL2 associated transcription factor 1)
- APAF1 (apoptotic peptidase activating factor 1)
- NPR2 (natriuretic peptide receptor 2)
- PPID (peptidylprolyl isomerase D)
- DTNB (dystrobrevin beta)
- CD47 (CD47 molecule)
- TSKU (tsukushi, small leucine rich proteoglycan)
- DAXX (death domain associated protein)
- EIF5A (eukaryotic translation initiation factor 5A)
- RETREG2 (reticulophagy regulator family member 2)
- AURKA (aurora kinase A)
- DEGS1 (delta 4-desaturase, sphingolipid 1)
- CENPA (centromere protein A)
- KCNK7 (potassium two pore domain channel subfamily K member 7)
- ACO2 (aconitase 2)
- LAMA3 (laminin subunit alpha 3)
- ZC2HC1C (zinc finger C2HC-type containing 1C)
- STAT5B (signal transducer and activator of transcription 5B)
